Gene list: Prostaglandin-A1
Species: Homo sapiens
Database: Enrichr library LINCS L1000 Chem Pert Consensus Sigs
Set type: genes differentially expressed after treatment with a drug or compound
Resource: https://maayanlab.cloud/sigcom-lincs/#/Download

Up-regulated or higher (245):
FOXM1, GALC, LAMA4, CHEK2, GALNT2, ALDH1A3, PLAC8, RBP1, FAP, MYH11, ELAC2, SLC19A2, TRIB2, TBC1D9, LPAR6, TCN1, AZGP1, PRDX2, RNF128, CCNG1, TYMS, WDR3, GALNT3, FBXL7, LCMT2,
PDE9A, FAM53B, HOXD1, EIF5A, ZHX2, BIRC5, AIM2, SERPINF1, AMD1, KCNS3, SCGB1A1, PUDP, TCTA, NKX3-1, ENOPH1, IPO5, PTS, RCBTB2, HOXC6, KANK2, MUC2, TIMM9, CANT1, ARMCX2, GDF15,
IL20RA, MSANTD2, MCM10, MAGEA6, COL15A1, PACSIN3, CDC25A, CPOX, MPZL2, MYL9, DMBT1, TNFSF10, ZNF552, MX1, FABP5, TSPAN1, RNF144A, SPRY2, MGST2, CDK1, NOL11, CD58, PBK, STAM, GAS1,
TRIM29, KIF18B, CD38, DHRS7, MSH6, PLA2G2A, ADAM10, KLK2, EEF1E1, ECEL1, DOK5, WDR77, CNPY3, CDCA4, FZD10, RRS1, DDX21, FEN1, FGL2, PID1, COPS7A, STAR, NEFH, RMI1, C2CD2,
GALNT12, HES1, LSM5, UBE2C, MXRA5, ZNF587, CPB1, GPNMB, NPAS2, MAD2L1, TERF1, RGS4, CACNA2D2, GPX2, SUMO3, FZD4, SRPX2, ITM2A, DENND1B, COL16A1, HS3ST1, RRM2, DNAJC15, FABP6, SUV39H1,
MAGEA12, IDO1, PTGIS, NUP62, PRKD3, TFF3, PLBD1, POLE2, MFAP4, HS2ST1, PTPRN2, TLK1, ARG2, MAGEA3, LYZ, PRPS2, TOP2A, CISD1, HK2, PLEKHJ1, YTHDF2, NDC80, KIF5B, PIR, TACC2,
FUT8, KRT13, KRT15, GMNN, CDH1, CPE, HMGB2, ARHGDIB, TLK2, IFI16, PSRC1, SLC44A4, CSRP1, TCF21, LEF1, VRK1, DNAJB1, HSD11B2, IFRD2, MIS18A, CCNF, TFF1, RBMX, TRIP13, TMPRSS4,
SERPINB3, PIGP, PSMG1, DCUN1D1, MEIS2, TGFBR3, RPA2, DLGAP5, LGALS3BP, CNN1, EPCAM, CXCL8, LMNB2, MSMB, SRGN, TESC, MATN2, PTPN9, KANK1, CCNA2, DAXX, HERC5, MELK, FZD6, EDNRB,
PCP4, BMPR1A, CHL1, RCN2, MAN2A1, LSM6, BPIFA1, PLAT, DLK1, ALDH3B2, ZNF329, SPOCK1, PSMD2, SCAND1, ATP1A1, TSPAN8, PTGES, SNRPD1, WFDC2, GAREM1, SEPHS1, CDKN2C, KLK3, HAS2, CIT,
CALCA, ACTG2, TRIM22, ABCC4, GINS2, TGIF1, CPS1, SGK1, ATP10B, PBX3, ENAH, LAMP5, WDR43, DCLRE1C, PLLP, FRZB, SPRY4, BMP4, GLO1, OPA1

Down-regulated or lower (243):
ABCC3 ABLIM1 ABLIM3 ACKR1 ACSL3 ADH1B ADIPOQ AHNAK AKAP9 AKR1A1 AKR1B10 ALDH1A1 ALDH2 AMIGO2 ANO1 ANXA11 ANXA2 ANXA5 APOD AQP9 AREG ARF3 ARHGAP29 ASNS ASPH
ATF3 ATF4 ATP2B1 ATP5F1B ATP6V0C ATP6V1D ATP6V1G1 ATXN1 BCL3 BID BPHL BTG1 BUD31 C5AR1 CA2 CAPN2 CAPNS1 CASP7 CAST CAV1 CAV2 CCNG2 CD44 CD52 CD9
CEACAM7 CEBPB CEBPG CFD CHAC1 CHI3L1 CHMP4A CHN1 CKB CLC CLEC3B CLU COL6A1 CORO1C CP CPA3 CPM CRELD2 CRIP1 CRIP2 CRYBG1 CS CSF3R CSRP2 CST3
CYB5A DACH1 DAZAP2 DDIT3 DDIT4 DEPP1 DLD DMTF1 DMXL2 DNAJA3 DNAJB9 DSTN EAPP EFHD1 EFNA1 EGR1 EMP1 ENO1 EREG FABP4 FABP7 FADS1 FADS3 FBN2 FBP1
FHL1 FIS1 FOXG1 FXYD6 G6PD GABARAPL2 GABRP GADD45A GADD45B GC GNAS GPI GPM6A GPX3 GRIA2 HBP1 HERPUD1 HMGCS1 HOPX HPGD ID1 ID2 IDI1 IER3 IFT122
IL32 INSIG1 IRS2 JAG1 KLK5 KMO KRT18 KRT8 L1CAM LGALS3 LMO3 LMO4 LPIN1 LTA4H LTF LY75 MAFB MAOB MARF1 MCOLN1 MGLL MGST3 MICAL2 MLF1 MMP7
MPO MREG MS4A1 MS4A3 MSMO1 MSX1 MXI1 MYO5C NAGK NINJ1 NOTCH2NLA NPDC1 NPIPA1 NPIPB3 NR1H3 NRCAM OPN3 ORMDL2 OSBPL1A PALLD PAN2 PAPSS2 PDCD4 PDE4DIP PEG10
PFKFB3 PLAAT3 PLAU PLCB4 PLXNB2 POLR2I POLR2J POLR2L PON2 PROM1 PRSS21 PSAP PUF60 RABAC1 RELB RGCC RHOA RHOB RHOF RNASE2 RTL8C S100A10 S100A14 SCD SCGB1D2
SCGB2A2 SCN3A SDC4 SGCE SLC12A2 SLC38A1 SLC7A7 SLPI SOX9 SPAG9 SPINK1 SPINK2 SQLE SULT1C2 TAGLN2 TBCB THY1 TLR4 TM4SF1 TM4SF4 TMPRSS3 TNFAIP2 TNIP1 TNS3 TPD52
TRAM1 TRIB3 TRPS1 TSC22D3 TSPO TUBA1A TUBB2A TUFT1 UBR4 UCHL1 UPP1 VIM VNN1 VTCN1 WASHC4 WDR19 ZBED2 ZNHIT1
